Organism: Homo sapiens
Source: Harmonizome dataset Carcinogenome Chemical Perturbation Carcinogenicity Signatures
Set type: small molecule perturbation
Association: gene-small molecule perturbation associations by differential expression of gene following small molecule perturbation
Measurement: gene expression by L1000 assay

Increased expression (86):
CDPF1 VAT1 GNAI1 PPARG NUDT9 MYLK CBR3 EAPP CHMP6 HERC6 EGF DYRK3 ATP11B RRAGA TIAM1 SQOR MVP ABHD6 KIFBP SSBP2 RAP1GAP HSD17B11 BPHL ID2 LPGAT1
RRS1 MAPKAPK5 NFKBIA TXNRD1 ZFP36 NMU HMOX1 SLC75A1 ABHD4 CYB5A POLD4 HSPA1A UGDH BAG3 HEBP1 CDKN1B SOCS2 UBE2A DUSP6 NVL BAMBI STAP2 CGRRF1 BAX MINDY1
KIF20A TNFRSF21 DNAJC15 SORBS3 CNPY3 LRRC42 DCUN1D4 IKZF1 MAPKAPK2 NFATC4 CLIC2 ACOT9 TMSB15C KAT6A STX4 LPAR2 CDC25B MMAB CCL17 RAB21 PLS1 CD2AP GTPBP6 TNS2 EGLN3
SLC35A5 CYP7B1 MAD2L1BP ECD KRT2 CYP4F8 RIPK1 TWF2 RAB1B ANGPTL4 HMG20B

Decreased expression (59):
SLC35F2, SLC7A5, OXA1L, NT5DC2, ZNF586, HERPUD1, PCNA, ZW10, DDX3Y, PECR, BLCAP, USP6NL, LDHD, CCNB2, PSRC1, CEBPA, CD58, CDC20, DDIT4, GNAS, NRIP1, SLC25A13, RBM34, PGM1, EGR1,
SUV39H1, ST6GALNAC2, DPH2, LRPAP1, RPL37, LOC124907782, GMPPA, CASP7, PSMB10, GNPDA1, GDPD5, AURKB, ACAA1, HYOU1, CDK1, RPS13, TATDN2, P2RX5, BLM, IGF2, ALDOC, MAP3K4, CNN2, PLEKHJ1, HMGA2,
DSCC1, NOP53, PM20D1, B4GAT1, SLC27A5, GCSH, TCERG1, REEP5, EDN1

Set: CRCGN008_HEPG2_24H:N21
TCDD-dioxin 12.5 nm perturbation at 24 h in HEPG2 (Carcinogenome)
